pyrazinamide
Homo sapiens, DSigDB

Evidence: expression signature from Connectivity Map microarrays

Down in HL60 cells (15):
ANKRD12, EEF1D, ENO1, FGFR2, HSP90B1, MCL1, NUCKS1, PGK1, RHEB, RPAIN, RPL27A, SNORA29, TCF3, TCP1, TXN

Up in HL60 cells (2):
EIF5A, LINC00273
